Organism: Homo sapiens
Source: CM4AI KOLF21J CRISPRi Gene Perturbation Atlas, Harmonizome

Up-regulated genes (237):
NXPE2 CACNA1S C8orf74 HES4 NLRP1 FAM3D BHLHA15 ANLN PSKH2 NT5DC4 OR56A4 NFE2 CSDC2 UBQLNL C19orf85 MSC RBM22 PRG2 TRPM2 CIC TERF2 F7 CH25H TRAF3IP3 IRX3
CHDH LPO GRIK3 PTGFR SERTAD1 MAPK11 MSRB1 CCNI2 SLC25A45 PDF ARHGEF10 SLC9A2 B3GNT4 RHBDD1 STPG3 AOC2 PLSCR2 SPAG6 FAM167A KRT72 ACSBG2 TPH1 LECT2 PDIA6 CCM2
LRP2 TTLL13 OTP OR6B1 KCNA7 ARHGEF39 MOBP ZNF711 ICAM1 GTF2A1L RAD21L1 ATP5MGL UPK3BL2 HNRNPM SPINT4 TTC28 GPRC6A TTC4 SLC39A14 MOB3C KCNK7 LHFPL7 TIPE1 OR4D1 KLF15
APBB2 MGAT4C TFPI TAS2R50 MYH6 XKRX SLC5A9 RYK SKOR2 KASH5 DNAAF1 APOA5 RNASE11 TNS4 ZNF527 TMEM64 PDIA4 TNFSF15 INSL6 ICAM2 LHX6 MEOX2 RRH FOXN2 HEG1
LUM SERPINA1 RFESD C1orf146 TNFRSF11B APOBEC3B LRRC63 MIP ABCA10 DCDC2B RPL27A PATE2 FIMP1 ODAPH F2 CRX GABPB1 NIBAN3 APOL6 TECTA PCDHB13 TBX18 HSD17B8 TKTL1 EEFSEC
QPCTL CDH15 MYO7A TCN1 OLFM4 THRSP ZACN C7orf25 ARMC12 XCL1 POLR1D PLA1A SPMAP2L HMMR TXLNB CTDSP2 CCR10 TMPPE POPDC2 SLC16A11 MMD2 SCGN EIF2AK4 SYT9 PCDHGA1
BHMT VSTM2B SOX2 C3orf80 ALKBH5 SAMD14 CLCC1 GRXCR2 CFAP184 FNDC11 TSHR DPP8 SCN10A NECAB2 PIWIL3 TNRC6A SPMIP9 TRPA1 SPDYE8 CRYBA4 CATSPERH GSTT2B EXTL1 PBOV1 SLC51B
RIPK4 ADH5 CNGB1 S100G H4C8 ACP7 DERPC SLC17A6 SAMD11 FAM131C FOXI2 POF1B LSMEM1 PCDHGA7 MEIS1 DLGAP5 CHRNB4 IL24 ST8SIA4 PLIN2 PLA2G5 NPR3 GOLGA6L4 ORM2 RTL5
ZNF554 POTEJ ADGRG3 SLC31A2 LRRC15 ABCB1 GALR3 TMEFF1 MGAT5 GALNTL5 PTK7 HNRNPA2B1 SULT1C4 RREB1 RMND5A SMIM22 UBA7 SLCO1C1 SOX30 NTF4 SMPX DAPP1 CCNP LZTR1 KRT17
PRR16 OTC ZNF143 GPR37L1 CADM2 FAM181B F2RL2 FRG2C R3HDM1 YY2 FUCA2 SLC7A14

Silenced gene: ALG5
